# ChIP-seq For H3K27ac In R6/1 Vs WT Down GSE140117

Organism: Mus musculus
Source: Enrichr library HDSigDB Mouse 2021
Set type: gene signatures collected for Huntington's disease research
Resource: https://www.hdinhd.org/

Genes (844):
A4gnt, Aaas, Aasdh, Abca3, Abcc1, Abhd5, Actn1, Actn2, Adamts1, Adat1, Adcy2, Add3, Adgra2, Adgrb1, Adgrl1, Aftph, Agap1, Ajap1, Akt3, Alkbh5, Als2, Alyreffm7, Anapc1, Ankrd12, Ankrd34a,
Ankrd52, Ano2, Ano3, Anxa11, Ap1g2, Ap3d1, Arf1, Arhgap1, Arhgap23, Arhgap29, Arhgef15, Arhgef17, Arhgef28, Arid5a, Arl2bp, Arl6ip5, Armc7, Arpc1b, Arpp19, Arpp21, Arrdc2, Arsi, Asap1, Ascc1, Aspa,
Atf7, Atmin, Atp6v1h, Atp8b1, Atp9a, Atrx, Atxn1l, Atxn2l, Avl9, Axin2, Azi2, B4galnt1, Baiap2l2, Bbx, Bcap31, Bcl7b, Bcor, Bean1, Bhlhe40, Blnk, Bmi1, Bmp1, Bmp6, Bmpr1a, Bnip2,
Boc, Bola2, Bpgm, Brd3, Bri3, Btaf1, Btg1, C2cd4c, Cacna1e, Cacna2d3, Cacng3, Cacul1, Calm2, Camkv, Cap1, Casp9, Cbfb, Cbl, Cbx3, Ccdc15, Ccdc159, Ccdc6, Ccdc71, Ccdc77, Ccdc85b,
Ccdc9, Ccdc90b, Ccnk, Ccnyl1, Cct3, Cd6, Cdc27, Cdc37, Cdk10, Cdk2ap1rt, Cdk5rap1, Cdk6, Cdon, Cebpa, Celf2, Celf5, Celsr1, Cep131, Cep192, Cep295, Cetn3, Cfap184, Cfap97, Chchd2l2, Chd8,
Chmp1a, Chrnb1, Ciao1, Cited4, Clcn6, Cldnd1, Clip2, Clock, Clrn2, Cltb, Cltc, Cmtm8, Cmya5, Cnih2, Cnnm1, Cnnm2, Cnot6l, Cnp, Cnst, Cntnap2, Cobll1, Cog2, Cog8, Col18a1, Cops4,
Copz2, Cpeb1, Cpeb2, Cpn1, Cpne9, Cpsf7, Cracr2b, Crim1, Crip2, Crtac1, Csf3r, Csl, Csnk1g1, Csrp1, Csrp2, Ctbp2, Ctdsp2, Ctnna1, Ctrl, Ctxn1, Cul4b, Cxcl12, Cxcl14, Cyb5r2, Cyba,
Cyp26c1, Cyp46a1, Cyth1, Daam1, Dab1, Daglb, Dazap1, Dbi, Dbn1, Dcbld2, Dcst1, Dcun1d2, Ddi2, Ddit4l, Ddx11, Ddx17, Ddx3x, Decr1, Def6, Degs1l, Dennd4a, Dennd4b, Dkkl1, Dlg2, Dlgap3,
Dmtf1, Dnaaf19, Dnajb14, Dnajc7, Dnm3, Dnmt3a, Drd1, Drg1, Drosha, Dscaml1, Dtnb, Dtx2, Dus1l, Dus2, Dusp11, Dusp16, Echdc1, Edem3, Efcc1, Efnb3, Egfl8, Egr3, Eif3e, Eif3h, Eif4b,
Eif5, Elavl3, Elmo2, Elovl7, Emcn, Emd, Emx1, Enc1, Eno1b, Entpd2, Entpd5, Epn2, Epor, Erbb3, Erc2, Ercc5, Erf, Errfi1, Etaa1, Etf1, Ethe1, Evi5l, Exosc8, Ext1, Extl1,
Fam120c, Fam222a, Fam53b, Fam76a, Fbl, Fbxl14, Fbxo3, Fbxo42, Fbxo44, Fbxo9, Fbxw7, Fcho1, Fendrr, Ffar3, Fgf2, Fgfbp3, Flt1, Fndc3a, Foxj1, Foxk2, Foxo6, Fut8, Fzd5, Gabrd, Galnt7,
Galr2, Gba2, Gbx1, Gcg, Gfod1, Gfra2, Ggnbp2, Gjb6, Gmip, Gna11, Gng5, Gosr2, Gpaa1, Gpatch1, Gpatch8, Gpc4, Gpr153, Gpr162, Gpr26, Gpr35, Gpr55, Gprc5b, Gps1, Gpsm1, Grap2,
Grhl1, Grik5, Grin2a, Gsg1l, Gsk3b, Gspt1, Gtf2e1, Gtf3c1, Gtpbp6, Hapln2, Haus3, Hbp1, Hdac1, Hdlbp, Heatr5b, Hes1, Hif1a, Higd1a, Hip1, Hmg20a, Hmga1, Hmgn2, Hpca, Hsf1, Hsp90aa1,
Hspa1a, Hspbp1, Icam1, Id1, Id2, Id4, Idh2, Idi1-ps1, Ier5l, Igsf21, Ilk, Inhba, Ints9, Ipo5, Iqce, Iqgap1, Iqgap2, Isg15, Isx, Itga5, Itga9, Itgav, Itpka, Iws1, Jarid2,
Jph3, Jun, Kank3, Kansl1l, Kat2a, Kbtbd8, Kcmf1, Kcnab3, Kcnc4, Kcnh3, Kcnh4, Kcnj1, Kcnj11, Kcnj4, Kcnma1, Kcnt1, Kctd10, Kctd3, Kctd6, Kdm3a, Kdm6b, Kif11, Kif3c, Kif5b, Klc2,
Klf11, Klf16, Klhl13, Klhl24, Krt17, Ksr2, L1cam, L2hgdh, Lamb2, Lamp5, Lamtor1, Lbr, Lclat1, Lemd2, Lgals3bp, Lhx2, Limd2, Lims1, Lims2, Lingo3, Lmna, Lmo2, Lpin2, Lrfn1, Lrrc38,
Lrrc4b, Lrrc75a, Lrrc8b, Luc7l3, Lyst, Lztr1, Lzts1, Lzts3, Maea, Mafk, Mag, Mal, Maml1, Mamstr, Man1c1, Map2k4, Map3k11, Map3k6, Map7, Map9, Marveld3, Masp2, Matn2, Matr3, Mcur1,
Mdm2, Med17, Mef2d, Mei1, Mepce, Mettl16, Mgat3, Micu2, Midn, Mir129-2, Mir139, Mir190a, Mir484, Mir598, Mir671, Mirlet7i, Mknk2, Mmp14, Mok, Mon2, Mpg, Mrm1, Mrpl35, Mrpl38, Mrpl54,
Mrps33, Msl1, Mta3, Mtfr1l, Mtmr2, Mtmr4, Mtmr6, Mtx1, Mtx3, Myo10, Myo18a, Myo1c, Myo3b, Myo5c, Naa35, Naif1, Nap1l3, Napa, Nat8l, Ndst1, Ndst2, Necab2, Neurl1b, Nfe2l1, Nfia,
Nfkb2, Nfu1, Ninj1, Nkiras2, Nlrx1, Nos2, Nova2, Npas4, Nptx2, Nr1d1, Nr2f2, Nr2f6, Nr3c1, Nr3c2, Nr4a1, Nr4a2, Nr4a3, Nrbf2, Nsd1, Nsmce1, Ntrk3, Nufip2, Nup88, Nutf2, Ocln,
Ofd1, Ogdh, Opa1, Orai3, Osbpl2, Osbpl8, Otub1, Pabpc1, Pacs1, Pacsin1, Pafah1b2, Pak4, Pank4, Papln, Pard3, Parp6, Pbx2, Pcif1, Pcsk9, Pcyox1l, Pde1b, Pde4a, Pde7a, Pde9a, Pdgfa,
Pebp4, Pgc, Pgs1, Phactr2, Phf23, Phf6, Phf8, Phospho1, Phox2a, Pick1, Piga, Pik3r4, Pin1rt1, Pitpnm2, Pitpnm3, Pknox2, Pla2g2a, Pla2g4b, Plekhf1, Plekhh1, Plekhh3, Plk5, Pnrc1, Polg, Polr2e,
Polr3e, Pomgnt2, Pou6f1, Ppcdc, Pphln1, Ppif, Ppm1a, Ppm1e, Ppm1n, Ppp1r14a, Ppp1r18, Ppp1r1a, Ppp1r9b, Ppp2r2a, Ppp2r5a, Ppp2r5d, Ppp2r5e, Prkcb, Prop1, Prr14, Psd, Psd2, Pskh1, Psma7, Psmb9,
Psmd12, Psmd13, Psmd7, Psrc1, Ptafr, Ptcd1, Ptcra, Pth, Pth2, Ptk7, Ptpn1, Ptpn7, Ptprb, Pttg1ip, Pwp2, Rab4b, Rab5a, Rab8a, Rabggta, Racgap1, Rai1, Raly, Ranbp6, Rasa3, Rasd2,
Rasgef1a, Rasgrp2, Rasip1, Rasl10a, Rassf2, Rassf3, Rbpms2, Reep3, Rft1, Rfx1, Rgs14, Rgs9, Rhpn1, Rilpl1, Rimklb, Rims3, Rims4, Rmnd5a, Rmnd5b, Rnaseh2a, Rnf115, Rnf123, Rnf130, Rnf169, Rnf170,
Rnf24, Rnf31, Rnf40, Rnf44, Rnls, Rock1, Ropn1, Rpl26, Rpl29, Rps23, Rps6, Rps6ka1, Rps6ka3, Rras2, Rreb1, Rsf1, Rtca, Rtkn, Rtn1, Rxra, S100a3, S100a6, Sack1d, Safb, Samd1,
Satb2, Saxo1, Sbk1, Sbsn, Scamp1, Scmh1, Scn4b, Scnn1g, Sdf2, Senp8, Sertad1, Sesn1, Sez6, Sfrp1, Sh2b1, Sh3bp5, Sh3gl3, Sh3tc2, Shf, Shisa2, Sik1, Sirt2, Skil, Slc16a10, Slc17a9,
Slc19a2, Slc22a3, Slc25a12, Slc25a40, Slc2a3, Slc37a1, Slc38a2, Slc40a1, Slc6a6, Slc6a8, Slit1, Smad2, Smarca4, Smc1b, Smg5, Smim5, Smoc1, Snap29, Snrpb, Snrpd1, Snrpd3, Sntb1, Snx2, Snx20, Sorbs1,
Sort1, Sox10, Sox18, Sp1, Spacdr, Spag9, Spata24, Spats2l, Spcs1, Spink4, Spint1, Srbd1, Src, Srebf1, Srf, Srgap3, Srpk2, Srrm1, Srsf2, Srsf7, Ssbp4, St13, St6galnac3, St8sia3, Stag2,
Stard10, Stk24, Stk39, Strn, Stx19, Sugct, Sumo2, Svil, Swi5, Syndig1l, Synpr, Syt12, Syt2, Taf11, Taf8, Taok1, Tapt1, Tbc1d2, Tdrd7, Tdrp, Tekt4, Tet3, Tfap2a, Tfe3, Tgm2,
Thap4, Tjp1, Tln1, Tmc6, Tmcc2, Tmcc3, Tmed7, Tmem144, Tmem184b, Tmem200b, Tmem201, Tmem218, Tmem69, Tmem74b, Tmod1, Tmprss4, Tmtc3, Tnfrsf1a, Tnfrsf25, Tns3, Tom1l1, Top2b, Tra2b, Trabd2b, Trappc10,
Trerf1, Trib2, Trim56, Trim9, Tsc1, Ttc36, Ttc4, Tubb4b, Txlna, Txnrd3, Uaca, Uba1, Ube2s, Ube4b, Ubiad1, Ubp1, Ubtd1, Ubtf, Ubxn6, Uhrf1, Uimc1, Unc13d, Upf3a, Uqcr11, Usp1,
Usp27x, Usp28, Usp32, Usp42, Utp18, Utp20, Vamp1, Vamp5, Vamp8, Vangl2, Vps8, Vrtn, Vsx2, Wdr26, Wdr4, Wdsub1, Wdtc1, Wnk1, Wnt4, Wsb1, Wtap, Wwp2, Xxylt1, Ythdc1, Ywhaz,
Zbtb37, Zbtb38, Zbtb39, Zbtb7a, Zc3h11a, Zcchc17, Zcrb1, Zcwpw1, Zdhhc8, Zfand6, Zfp36, Zfp91, Zfyve1, Zhx3, Zic5, Zmat4, Zmym4, Zp1, Zswim5

Study: GSE140117
